Gene list: BRD-K06980535_-666_HT29_6.0_h_10.0_um
Species: Homo sapiens
Database: Harmonizome dataset LINCS L1000 CMAP Signatures of Differentially Expressed Genes for Small Molecules
Set type: small molecule perturbation
Association: gene-small molecule associations by differential expression of gene following small molecule perturbation
Measurement: gene expression by L1000 assay

Increased expression (28):
- CD24 (CD24 molecule)
- CYP51A1 (cytochrome P450 family 51 subfamily A member 1)
- DDIT4 (DNA damage inducible transcript 4)
- DHCR24 (24-dehydrocholesterol reductase)
- DHCR7 (7-dehydrocholesterol reductase)
- FADS1 (fatty acid desaturase 1)
- FDFT1 (farnesyl-diphosphate farnesyltransferase 1)
- FDPS (farnesyl diphosphate synthase)
- HMGCR (3-hydroxy-3-methylglutaryl-CoA reductase)
- HMGCS1 (3-hydroxy-3-methylglutaryl-CoA synthase 1)
- IDI1 (isopentenyl-diphosphate delta isomerase 1)
- INSIG1 (insulin induced gene 1)
- LDLR (low density lipoprotein receptor)
- LPIN1 (lipin 1)
- LSS (lanosterol synthase)
- MAN1A1 (mannosidase alpha class 1A member 1)
- MSMO1 (methylsterol monooxygenase 1)
- NSDHL (NAD(P) dependent 3-beta-hydroxysteroid dehydrogenase NSDHL)
- PAM (peptidylglycine alpha-amidating monooxygenase)
- PAPSS2 (3'-phosphoadenosine 5'-phosphosulfate synthase 2)
- S100A14 (S100 calcium binding protein A14)
- SCD (stearoyl-CoA desaturase)
- SFN (stratifin)
- SQLE (squalene epoxidase)
- TFPI (tissue factor pathway inhibitor)
- THBS2 (thrombospondin 2)
- TKT (transketolase)
- TM4SF1 (transmembrane 4 L six family member 1)

Decreased expression (2):
FOLR1 NELL2
